# NP1a Neural Progenitor Cell Markers PMID30078729

Organism: Homo sapiens
Source: Enrichr library HDSigDB Human 2021
Set type: gene signatures collected for Huntington's disease research
Resource: https://www.hdinhd.org/

Genes (9):
- DLX2 (distal-less homeobox 2)
- DLX6-AS1 (DLX6 antisense RNA 1)
- EZR (ezrin)
- LHX6 (LIM homeobox 6)
- OTX2 (orthodenticle homeobox 2)
- PAX6 (paired box 6)
- RSPO2 (R-spondin 2)
- RSPO3 (R-spondin 3)
- WNT8B (Wnt family member 8B)

Study: PMID:30078729
